Gene set: Facilitates Quantitative Lap2Α Deficient GSE138512 1
Species: Homo sapiens
Database: Enrichr library RNAseq Automatic GEO Signatures Human
Study: GSE138512
Set type: genes differentially expressed between conditions of a GEO RNA-seq study

Up-regulated or higher (250):
CDKN1A, BCL2L13, TNFRSF10C, FRMD8, CTSK, ADGRG1, BTRC, GALNT7, TMEM200A, ARHGAP22, CAVIN2, DDX10, ROBO4, GNG2, CDCA4, BIRC3, SH2B3, RGS4, ST3GAL5, FOSL1, NLK, FST, NCEH1, HNRNPA3P6, JUN,
INKA2, DDX60, TNFSF13B, AMPD3, ARID3A, NT5E, RCAN2, SRPX2, IFI44, FBXO10, PLAU, PLAT, GLDC, CPEB2, CFH, FBXO33, ADGRL4, CXCL8, TRIAP1, DNAJB4, CLDN12, HSPB8, CXCL6, NPAS1, IL7R,
SLC14A1, ANK3, PON2, PDE9A, CLEC2B, FAM167A, LYPLA2, HS3ST3A1, HAS2, RP11-404P21.8, PIGS, IFIT3, APLP1, TOR4A, PHC2, MICB, NDRG4, FBXO22, PAQR3, POU2F2, EIF4A1P2, PPT2, ARHGAP18, DTNA, PRSS3,
F2RL2, SUCO, LPCAT1, SEMA3A, CEND1, SH2D5, HAND2, GNG11, COL4A6, NEFM, YRDC, KLHDC8B, SLC16A6, TNFAIP3, SLCO2B1, MX1, STK40, VEGFC, NAP1L5, DDX3Y, CHST2, NPTX1, TSC22D4, BMERB1, PRRT1,
CITED2, EIF2AK2, FAM43A, DOCK4, SERPINB2, ACP5, EML2, PBX3, REEP2, TFPI, CCND1, CSF2, SLC45A3, FRMD4A, AADAC, SPRYD3, SLC25A13, CXCL1, RGMB, SLC13A3, TNFRSF1B, DUSP5, HMGA2, ARRDC4, SCG5,
TMEM171, ADAM23, UBE2E3, NR4A2, STAMBPL1, TFPI2, RGS2, OAS3, GPR3, RNF38, KRTAP2-3, SMAP2, TAP1, DONSON, FBXW7, LIF, MAP2K3, TBX2, SLC25A22, PIDD1, SLC6A15, SPRY2, NRG1, TMEFF2, SPRY4,
SNCG, FAM180A, ANO3, GPX3, CDH13, EDNRB, MMP11, PERP, ATOSA, EMCN, RIGI, CSF3, ABHD10, CYRIA, APOBEC3C, MMP1, IL1A, RANGAP1, FDXR, CAMK1G, BTG2, C6orf141, LPXN, PUDP, ANGPTL4,
MGME1, RNF141, ADSS2, TRIM14, SAMD9L, TNFSF15, DUSP6, RARB, MBOAT7, PARM1, E2F7, HERC6, ARHGDIB, PI4KB, RRM2B, KAT2B, SYT11, STC1, PLEKHG4, IL1B, PPM1K, SRSF8, KIAA1217, SNAP25, COL4A5,
B3GNT5, MAP3K11, NEFL, IRAK2, BCHE, SERPIND1, NTSR1, IGFBP5, TRPV2, SLC6A6, USP12, PANX2, FGF5, NRROS, RANBP3L, PSTPIP2, TRIL, PEG10, PTCHD4, ECM1, VAT1L, PFKM, JADE2, IFI44L, BDNF,
HELZ2, MCTP1, IL33, DNER, PTGS2, IFIT2, ZNF175, KDR, GEM, EXTL2, PLEKHB2, SGIP1, SPCS3, ETV1, SLC41A3, BTN3A2, DUSP3, TNFRSF14, HMGA1, SPP1, CHIC1, CLEC3B, CAV1, MAPK6, BCL2A1

Down-regulated or lower (250):
ABHD2, ACE, ACLY, ACSL1, ACVR2A, ADAMTS10, ADAMTSL4, ADGRA2, ADM2, ADORA1, AEBP1, ALCAM, ALPL, AMIGO2, ANGPTL2, ANKRD37, ANXA2, AP1AR, APOE, ARHGAP26, ARL2BP, ARL4C, ARNT2, ARSI, ASS1,
ATL3, ATP10A, AXL, B4GALT1, BGN, BHLHE40, BMP6, C1QTNF5, C1R, C1RL, C3, CADM3, CCN1, CDC42SE2, CDK14, CEBPD, CFB, CFD, CH507-42P11.8, CHI3L1, CHID1, CLCN5, CLIC3, CLTCL1, CMKLR1,
CMKLR2, CNN2, COL11A1, COL15A1, COL16A1, COLEC12, COLGALT1, COXFA4L2, CRISPLD2, CTDSP2, CYBRD1, CYGB, DACT1, DDIT4, DEPP1, DEPTOR, DHCR24, DKK3, DMKN, DPYSL3, DSE, DSTN, DTD1, DYNLT3, ECM2,
EFEMP1, EFNB3, EIF2A, ENC1, ENPP2, EXOC2, EZR, FADS1, FADS2, FADS3, FAM20A, FAM20C, FBLN1, FBXO32, FIBIN, FSTL3, FYCO1, FZD7, GADD45B, GALC, GALNT12, GFOD1, GFPT2, GGT5, GLIPR2,
GLS, GPC6, GPR153, GPRC5B, GXYLT2, HMGCR, HS2ST1, HTRA3, IL13RA1, IL1RAP, INHBE, ITGA10, ITGA11, JAM3, JCAD, KCTD15, LBP, LETM1, LIMS1, LIMS2, LIPG, LMCD1, LRRC32, LRRN4CL, LURAP1L,
MAN1C1, MAPKAP1, MEGF6, MEST, MEX3B, MFAP4, MICAL2, MSC, MSMO1, MTPN, MUC1, MXI1, NIBAN1, NID1, NMNAT2, NNMT, NR1H2, NRXN2, NUAK1, NXN, OGFOD1, OPLAH, ORMDL3, PALM, PAPPA2,
PAWR, PCK2, PCSK9, PDGFRB, PEX5, PGAM1, PGGHG, PHGDH, PI16, PIM1, PITX2, PKDCC, PKP2, PLOD2, PLPPR2, PLXDC2, PMEPA1, PNMA2, PNPLA8, PODN, PODNL1, POGLUT3, POM121L9P, PPARD, PPL,
PPP1R13L, PRKACB, PRR15, PRRX1, PSAT1, PTK2B, PTK7, PTP4A2, RAB11FIP2, RAN, RARRES1, RCN3, RNF41, RNF6, ROR2, RP11-382A20.3, RPL24, RPS6KA4, RUNX1, S100A16, S1PR1, SCARA3, SCD, SEC63, SEL1L3,
SEPTIN11, SEPTIN6, SERPINE2, SFRP4, SH2D4A, SH3BGRL, SLC12A8, SLC1A4, SLC22A23, SLC2A1, SLC35F6, SLC7A5, SMIM15, SNAI1, SNED1, SOD2, SPECC1, SPOCK1, SQLE, STAT3, STAT5A, SULF1, SULF2, SYNC, SYT7,
TAF2, TAF6, TAGLN, TCF3, TCF7, TEAD4, TERF2IP, TGM2, TIMP2, TMEM119, TMEM167A, TMEM231, TMPO, TNFAIP6, TNFRSF1A, TPM1, TSC22D3, TUFT1, TXNDC5, USP8, VEGFA, VLDLR, VWA1, WASF1, WASF2
